Organism: Mus musculus
Source: BioGRID ORCS
Library: mTKO (mouseTKO) (CRISPRn, knockout, Cas9)
Format: Pool, positive and negative selection
Genes scored: 19064
Analysis: DrugZ
Hit criterion: Score.3 (FDR) < 0.05 OR Score.5 (FDR) < 0.05
Study: Lawson KA (2020), PMID 32968282

Hits (259):
Atg7, Ikbkb, Atg10, Ikbkg, Ube2n, Ripk1, Atg12, Rnf31, Fadd, Traf2, Atg3, Atg101, Rb1cc1, Ei24, Atg14, Atg9a, Rbck1, Rela, Ptbp1, Atg5, Tnfaip3, Cflar, Tab2, Atg13, Txndc17,
Mettl14, Nrbf2, Uqcr10, Tbk1, Raver1, Yju2, Sharpin, Scap, Casp8, Trappc11, Pgk1, Wipi2, Ddx41, Fech, Pcbp1, Mrpl20, Ppme1, Exoc3, Ggps1, Vps37a, Sp140l2, Pyroxd1, Mbtps1, Kdm8, Aldoa,
Sec22b, Keap1, Hscb, Atg2a, Fbxw11, Dnm2, Cmtr2, Prmt1, Ddx39b, Hsd17b10, Epg5, Txnl4b, Tfrc, Cltc, Pmf1, Plrg1, Ldha, Trmt112, Mtr, Ska3, Rpl31, Pik3c3, Leng8, Spring1, Usp8,
Thoc3, Rpa1, Tubb5, Bmp15, Vps25, Fbl, Cog3, Pwp1, Urb1, Tomm40, Opa3, Mettl3, Utp3, Sepsecs, Smc6, Cstf2, Ints13, Gins3, Parl, Ahcy, Arhgef7, Prc1, Snrnp40, H2az1, Pdcd6ip,
Usp36, Dnlz, Cct7, Tmed2, Tsen54, Ndufa10, Igbp1, Cdip1, Dctn3, Mtrr, Pik3r4, Med12, Nars2, Aqr, Snrpc, Pelo, Chmp6, Tmod1, Clasp2, Rtf2, Wdr5, Sephs2, Wdsub1, Cct2, Vps4b,
Txnrd2, Surf1, Pgam1, Golt1b, Ears2, Tbc1d25, Cad, Adat2, Wbp11, Srsf6, Vmn1r223, C1ql4, Snip1, Fam32a, Ints10, Traf6, Ticrr, Lcor, Vcp, Atp6v0a1, Gtf2h1, Cirsr, Rps20, Txnrd1, Tsks,
Mrps14, Rft1, Brap, Cct8, Yars2, Kansl1, Snrpa1, Mecr, Hars2, Cdc37, Virma, Dhx15, Sod2, Tax1bp1, Pnn, Cfap298, Cdc27, Ubr4, Cox6c, Cox19, Sfswap, Pmpcb, Uros, Slc35a2, Taf1a,
Afg3l1, Mybl2, Mrps34, Eftud2, Mars2, Lmod3, Chmp4b, Ankrd13a, Hspd1, Vrk1, Mre11a, Tpi1, Med11, Ppp1r11, Krt72, Igsf23, Cavin2, Dis3, Trappc6b, Cmas, Hoxc6, Mrps30, Tnip1, Rngtt, Adat3,
Ubxn10, Ndufa3, Tnfrsf11a, 4930535I16Rik, Thap12, Utp11, Pitrm1, Tcaf2, Cldn12, Ppp4c, Sapcd1, Taf13, Utp6, Ndufv1, Rpap2, Ndufc2, Slc7a6, Aars2, Med13, Wdr25, Rbm22, Ppp1r15b, Banf1, Ndufab1, Dctn6,
Cdc16, Atp5mf, Anxa7, Rpp38, Chchd5, Ddx18, Nae1, Ttyh1, Numa1, Gpi1, Htatsf1, Pyurf, Rint1, Dtl, Lypd2, Mast4, Alg1, Pcid2, Wdr33, Gnb1l, Cenpa, Fars2, Zfhx4, Rps16, Lgi1,
Hspa5, Pkn2, Wnk1, Slc25a40, Sp140, Sigmar1, Gmps, Rbm17, Mnat1

Screen: Response to TNF in RenCa, TNF‐α 10.0 ng/mL
Genes with a positive Z-score confer increased proliferation in response to TNF upon KO, genes with a negative Z-score confer reduced proliferation in response to TNF upon KO
Cells: RenCa (Mouse kidney carcinoma cell)
Setup: Cytokine exposure, 15 Days, TNF‐α 10.0 ng/mL
Phenotype: cell proliferation
